# CPC006 HT29 6H-ag 9-10.0

Organism: Homo sapiens
Source: Enrichr library LINCS L1000 Chem Pert
Set type: genes differentially expressed after treatment with a drug or compound
Resource: https://clue.io/

Up-regulated or higher (21):
- AIF1 (allograft inflammatory factor 1)
- ALDH3A2 (aldehyde dehydrogenase 3 family member A2)
- DNAJB2 (DnaJ heat shock protein family (Hsp40) member B2)
- GCLC (glutamate-cysteine ligase catalytic subunit)
- IL27RA (interleukin 27 receptor subunit alpha)
- IMPDH1 (inosine monophosphate dehydrogenase 1)
- INO80B (INO80 complex subunit B)
- KNG1 (kininogen 1)
- KPNB1 (karyopherin subunit beta 1)
- NAV2 (neuron navigator 2)
- NPEPL1 (aminopeptidase like 1)
- NR4A2 (nuclear receptor subfamily 4 group A member 2)
- NTRK2 (neurotrophic receptor tyrosine kinase 2)
- OSBPL7 (oxysterol binding protein like 7)
- PTMA (prothymosin alpha)
- PWP1 (PWP1 homolog, endonuclein)
- REEP4 (receptor accessory protein 4)
- RPA1 (replication protein A1)
- SIGLEC8 (sialic acid binding Ig like lectin 8)
- SPICE1 (spindle and centriole associated protein 1)
- YRDC (yrdC N6-threonylcarbamoyltransferase domain containing)

Down-regulated or lower (10):
ACO2 ADGRB1 ANKRD10 ATXN7L1 BAHD1 CACNB1 GAPDH GOLGB1 HCG4B IFNA2
